Cobimetinib_LS 180
Homo sapiens, Harmonizome dataset Tahoe Therapeutics Tahoe 100M Perturbation Atlas

Cobimetinib perturbation in LS 180 cell line (Tahoe Therapeutics)

Set type: drug perturbation
Association: gene-drug perturbation associations by differential expression of gene following drug perturbation
Measurement: gene expression by RNA-seq

Increased expression (100):
- RPS6 (ribosomal protein S6)
- INSIG1 (insulin induced gene 1)
- FAM13A (family with sequence similarity 13 member A)
- SLC12A2 (solute carrier family 12 member 2)
- RPS12 (ribosomal protein S12)
- MUC13 (mucin 13, cell surface associated)
- ETS2 (ETS proto-oncogene 2, transcription factor)
- PTMA (prothymosin alpha)
- P4HA1 (prolyl 4-hydroxylase subunit alpha 1)
- B2M (beta-2-microglobulin)
- RPL37A (ribosomal protein L37a)
- PRELID2 (PRELI domain containing 2)
- FNBP1L (formin binding protein 1 like)
- SHROOM3 (shroom family member 3)
- DLG1 (discs large MAGUK scaffold protein 1)
- CACNB2 (calcium voltage-gated channel auxiliary subunit beta 2)
- DDIT4 (DNA damage inducible transcript 4)
- ZNF292 (zinc finger protein 292)
- RPS3 (ribosomal protein S3)
- RPS2 (ribosomal protein S2)
- PNISR (PNN interacting serine and arginine rich protein)
- DENND4C (DENN domain containing 4C)
- RPL12 (ribosomal protein L12)
- PCK1 (phosphoenolpyruvate carboxykinase 1)
- RPL34 (ribosomal protein L34)
- BCKDHB (branched chain keto acid dehydrogenase E1 subunit beta)
- KMT2E (lysine methyltransferase 2E (inactive))
- RPS29 (ribosomal protein S29)
- ITPR2 (inositol 1,4,5-trisphosphate receptor type 2)
- PTBP3 (polypyrimidine tract binding protein 3)
- RPL26 (ribosomal protein L26)
- KDM3A (lysine demethylase 3A)
- FOXP1 (forkhead box P1)
- CDK19 (cyclin dependent kinase 19)
- PARD3B (par-3 family cell polarity regulator beta)
- RPS19 (ribosomal protein S19)
- DSCAM (DS cell adhesion molecule)
- NRXN3 (neurexin 3)
- NUPR1 (nuclear protein 1, transcriptional regulator)
- PDZD8 (PDZ domain containing 8)
- WAC (WW domain containing adaptor with coiled-coil)
- FDFT1 (farnesyl-diphosphate farnesyltransferase 1)
- ARID5B (AT-rich interaction domain 5B)
- RPL35A (ribosomal protein L35a)
- BBX (BBX high mobility group box domain containing)
- RPL23 (ribosomal protein L23)
- PTPRR (protein tyrosine phosphatase receptor type R)
- MXI1 (MAX interactor 1, dimerization protein)
- RPS8 (ribosomal protein S8)
- ARID4B (AT-rich interaction domain 4B)
- OGA (O-GlcNAcase)
- DNM2 (dynamin 2)
- CSTPP1 (centriolar satellite-associated tubulin polyglutamylase complex regulator 1)
- CRYBG1 (crystallin beta-gamma domain containing 1)
- TPD52 (tumor protein D52)
- ARL15 (ARF like GTPase 15)
- RPL36 (ribosomal protein L36)
- PELI1 (pellino E3 ubiquitin protein ligase 1)
- DSPP (dentin sialophosphoprotein)
- SYBU (syntabulin)
- RPS23 (ribosomal protein S23)
- NAMPT (nicotinamide phosphoribosyltransferase)
- RPS27 (ribosomal protein S27)
- PCCA (propionyl-CoA carboxylase subunit alpha)
- SNAPC3 (small nuclear RNA activating complex polypeptide 3)
- AGAP1 (ArfGAP with GTPase domain, ankyrin repeat and PH domain 1)
- RBPJ (recombination signal binding protein for immunoglobulin kappa J region)
- FRYL (FRY like transcription coactivator)
- SPATS2L (spermatogenesis associated serine rich 2 like)
- ELF3 (E74 like ETS transcription factor 3)
- ZBTB20 (zinc finger and BTB domain containing 20)
- CERS6 (ceramide synthase 6)
- HERC3 (HECT and RLD domain containing E3 ubiquitin protein ligase 3)
- SAMD12 (sterile alpha motif domain containing 12)
- PIK3C2A (phosphatidylinositol-4-phosphate 3-kinase catalytic subunit type 2 alpha)
- NEDD4L (NEDD4 like E3 ubiquitin protein ligase)
- NDFIP2 (Nedd4 family interacting protein 2)
- TNRC6B (trinucleotide repeat containing adaptor 6B)
- RPLP1 (ribosomal protein lateral stalk subunit P1)
- BNIP3L (BCL2 interacting protein 3 like)
- SORBS1 (sorbin and SH3 domain containing 1)
- ETV6 (ETS variant transcription factor 6)
- RPL17-C18orf32 (RPL17-C18orf32 readthrough)
- EPCAM (epithelial cell adhesion molecule)
- GOLGA4 (golgin A4)
- HIF1A (hypoxia inducible factor 1 subunit alpha)
- CASK (calcium/calmodulin dependent serine protein kinase)
- FTH1 (ferritin heavy chain 1)
- PDE8A (phosphodiesterase 8A)
- NCOA7 (nuclear receptor coactivator 7)
- RPL37 (ribosomal protein L37)
- FTL (ferritin light chain)
- RPS17 (ribosomal protein S17)
- RPL11 (ribosomal protein L11)
- FAM162A (family with sequence similarity 162 member A)
- RPLP2 (ribosomal protein lateral stalk subunit P2)
- FDPS (farnesyl diphosphate synthase)
- HELZ (helicase with zinc finger)
- CCNY (cyclin Y)
- SREBF2 (sterol regulatory element binding transcription factor 2)

Decreased expression (100):
- FAT1 (FAT atypical cadherin 1)
- CEMIP (cell migration inducing hyaluronidase 1)
- CD55 (CD55 molecule (Cromer blood group))
- TNS4 (tensin 4)
- ANXA2 (annexin A2)
- KRT18 (keratin 18)
- HSP90B1 (heat shock protein 90 beta family member 1)
- ANTXR2 (ANTXR cell adhesion molecule 2)
- SLC7A11 (solute carrier family 7 member 11)
- MUC6 (mucin 6, oligomeric mucus/gel-forming (gene/pseudogene))
- FLNB (filamin B)
- PHLDA1 (pleckstrin homology like domain family A member 1)
- GREB1L (GREB1 like retinoic acid receptor coactivator)
- LMO7 (LIM domain 7)
- ASPH (aspartate beta-hydroxylase)
- ITGA6 (integrin subunit alpha 6)
- TPM4 (tropomyosin 4)
- TMSB10 (thymosin beta 10)
- GRIN2B (glutamate ionotropic receptor NMDA type subunit 2B)
- CADPS (calcium dependent secretion activator)
- EZR (ezrin)
- HSPA5 (heat shock protein family A (Hsp70) member 5)
- GMDS (GDP-mannose 4,6-dehydratase)
- KRT8 (keratin 8)
- ONECUT3 (one cut homeobox 3)
- PSD3 (pleckstrin and Sec7 domain containing 3)
- GPRC5A (G protein-coupled receptor class C group 5 member A)
- ITGA2 (integrin subunit alpha 2)
- LRRFIP1 (LRR binding FLII interacting protein 1)
- ABHD2 (abhydrolase domain containing 2, acylglycerol lipase)
- MACF1 (microtubule actin crosslinking factor 1)
- LRCH1 (leucine rich repeats and calponin homology domain containing 1)
- SH3D19 (SH3 domain containing 19)
- ITPRID2 (ITPR interacting domain containing 2)
- ITGB4 (integrin subunit beta 4)
- CEACAM5 (CEA cell adhesion molecule 5)
- MAML2 (mastermind like transcriptional coactivator 2)
- FERMT1 (FERM domain containing kindlin 1)
- MUC5AC (mucin 5AC, oligomeric mucus/gel-forming)
- POTEF (POTE ankyrin domain family member F)
- PITPNC1 (phosphatidylinositol transfer protein cytoplasmic 1)
- LAMA4 (laminin subunit alpha 4)
- H1-0 (H1.0 linker histone)
- MAML3 (mastermind like transcriptional coactivator 3)
- PRSS3 (serine protease 3)
- FOSL1 (FOS like 1, AP-1 transcription factor subunit)
- MGAT5 (alpha-1,6-mannosylglycoprotein 6-beta-N-acetylglucosaminyltransferase)
- EHBP1 (EH domain binding protein 1)
- S100A6 (S100 calcium binding protein A6)
- VCL (vinculin)
- EGR1 (early growth response 1)
- ST3GAL1 (ST3 beta-galactoside alpha-2,3-sialyltransferase 1)
- KIF5B (kinesin family member 5B)
- FOS (Fos proto-oncogene, AP-1 transcription factor subunit)
- DCBLD2 (discoidin, CUB and LCCL domain containing 2)
- PPP3CA (protein phosphatase 3 catalytic subunit alpha)
- THSD4 (thrombospondin type 1 domain containing 4)
- MPRIP (myosin phosphatase Rho interacting protein)
- SLC38A2 (solute carrier family 38 member 2)
- RAB10 (RAB10, member RAS oncogene family)
- FBXW7 (F-box and WD repeat domain containing 7)
- NAB1 (NGFI-A binding protein 1)
- EEPD1 (endonuclease/exonuclease/phosphatase family domain containing 1)
- BAIAP2L1 (BAR/IMD domain containing adaptor protein 2 like 1)
- HSP90AA1 (heat shock protein 90 alpha family class A member 1)
- HSPD1 (heat shock protein family D (Hsp60) member 1)
- FOXO1 (forkhead box O1)
- SHB (SH2 domain containing adaptor protein B)
- MUC17 (mucin 17, cell surface associated)
- AKAP13 (A-kinase anchoring protein 13)
- LDHA (lactate dehydrogenase A)
- EMP1 (epithelial membrane protein 1)
- LOC112694756 (uncharaterized LOC112694756)
- PKM (pyruvate kinase M1/2)
- PERP (p53 apoptosis effector related to PMP22)
- CD44 (CD44 molecule (IN blood group))
- ATP2B1 (ATPase plasma membrane Ca2+ transporting 1)
- SERPINE2 (serpin family E member 2)
- MYO1E (myosin IE)
- HMGA1 (high mobility group AT-hook 1)
- SLC2A1 (solute carrier family 2 member 1)
- SPON1 (spondin 1)
- GLS2 (glutaminase 2)
- EPHA2 (EPH receptor A2)
- SERPINB1 (serpin family B member 1)
- EFNB2 (ephrin B2)
- SPRED2 (sprouty related EVH1 domain containing 2)
- MED13 (mediator complex subunit 13)
- TJP2 (tight junction protein 2)
- UBE2H (ubiquitin conjugating enzyme E2 H)
- RNF217 (ring finger protein 217)
- CYP3A5 (cytochrome P450 family 3 subfamily A member 5)
- CCND1 (cyclin D1)
- MICAL2 (microtubule associated monooxygenase, calponin and LIM domain containing 2)
- AGO2 (argonaute RISC catalytic component 2)
- MBNL1 (muscleblind like splicing regulator 1)
- ARHGAP5 (Rho GTPase activating protein 5)
- EGFR (epidermal growth factor receptor)
- SAMD5 (sterile alpha motif domain containing 5)
- ACTN4 (actinin alpha 4)
